Gene set: LJP005 MDAMB231 3H-mitoxantrone-0.12
Species: Homo sapiens
Database: Enrichr library LINCS L1000 Chem Pert
Set type: genes differentially expressed after treatment with a drug or compound
Resource: https://clue.io/

Up-regulated or higher (33):
- CPA3 (carboxypeptidase A3)
- SERPINB9 (serpin family B member 9)
- LUM (lumican)
- RRP12 (ribosomal RNA processing 12 homolog)
- PGGHG (protein-glucosylgalactosylhydroxylysine glucosidase)
- MXRA5 (matrix remodeling associated 5)
- SPINK1 (serine peptidase inhibitor Kazal type 1)
- GATA2 (GATA binding protein 2)
- TBC1D9 (TBC1 domain family member 9)
- MAN1A1 (mannosidase alpha class 1A member 1)
- DHRS2 (dehydrogenase/reductase 2)
- LAMB1 (laminin subunit beta 1)
- SUB1 (SUB1 regulator of transcription)
- CXCL8 (C-X-C motif chemokine ligand 8)
- FBLN1 (fibulin 1)
- CCND2 (cyclin D2)
- MMP12 (matrix metallopeptidase 12)
- RGCC (regulator of cell cycle)
- COL15A1 (collagen type XV alpha 1 chain)
- MTUS1 (microtubule associated scaffold protein 1)
- A2M (alpha-2-macroglobulin)
- GLUL (glutamate-ammonia ligase)
- XPO7 (exportin 7)
- TSPAN7 (tetraspanin 7)
- C1orf115 (chromosome 1 open reading frame 115)
- PEX11A (peroxisomal biogenesis factor 11 alpha)
- GDPD5 (glycerophosphodiester phosphodiesterase domain containing 5)
- PPP1R3C (protein phosphatase 1 regulatory subunit 3C)
- TCAF1 (TRPM8 channel associated factor 1)
- FKBP11 (FKBP prolyl isomerase 11)
- CD200 (CD200 molecule)
- SLC2A3 (solute carrier family 2 member 3)
- NFKBIA (NFKB inhibitor alpha)

Down-regulated or lower (24):
- LGALS1 (galectin 1)
- ALCAM (activated leukocyte cell adhesion molecule)
- DDIT4 (DNA damage inducible transcript 4)
- PLEKHM1 (pleckstrin homology and RUN domain containing M1)
- PIP (prolactin induced protein)
- SLC12A2 (solute carrier family 12 member 2)
- KCTD12 (potassium channel tetramerization domain containing 12)
- BAD (BCL2 associated agonist of cell death)
- AHNAK2 (AHNAK nucleoprotein 2)
- CRABP1 (cellular retinoic acid binding protein 1)
- ADORA2B (adenosine A2b receptor)
- RPL38 (ribosomal protein L38)
- PTGER4 (prostaglandin E receptor 4)
- TCN1 (transcobalamin 1)
- HMGA2 (high mobility group AT-hook 2)
- IKZF1 (IKAROS family zinc finger 1)
- SMAD3 (SMAD family member 3)
- SYNM (synemin)
- SSBP2 (single stranded DNA binding protein 2)
- KRT19 (keratin 19)
- MLPH (melanophilin)
- ENC1 (ectodermal-neural cortex 1)
- SOBP (sine oculis binding protein homolog)
- MAP1B (microtubule associated protein 1B)
